# Delamanid_SW 1088

Organism: Homo sapiens
Source: Harmonizome dataset Tahoe Therapeutics Tahoe 100M Perturbation Atlas
Set type: drug perturbation
Association: gene-drug perturbation associations by differential expression of gene following drug perturbation
Measurement: gene expression by RNA-seq

Delamanid perturbation in SW 1088 cell line (Tahoe Therapeutics)

Increased expression (100):
- COL6A3 (collagen type VI alpha 3 chain)
- FTH1 (ferritin heavy chain 1)
- HOOK2 (hook microtubule tethering protein 2)
- MT2A (metallothionein 2A)
- MYH9 (myosin heavy chain 9)
- ELL2 (elongation factor for RNA polymerase II 2)
- SDC4 (syndecan 4)
- MT1X (metallothionein 1X)
- SPARC (secreted protein acidic and cysteine rich)
- NAMPT (nicotinamide phosphoribosyltransferase)
- CALR (calreticulin)
- ADM (adrenomedullin)
- FAM13A (family with sequence similarity 13 member A)
- ARRDC3 (arrestin domain containing 3)
- HYCC1 (hyccin PI4KA lipid kinase complex subunit 1)
- SERPINE1 (serpin family E member 1)
- KMT2E (lysine methyltransferase 2E (inactive))
- ATP13A3 (ATPase 13A3)
- SMAD3 (SMAD family member 3)
- BHLHE40 (basic helix-loop-helix family member e40)
- COL6A2 (collagen type VI alpha 2 chain)
- ANLN (anillin, actin binding protein)
- EEF2 (eukaryotic translation elongation factor 2)
- TMSB4X (thymosin beta 4 X-linked)
- KCNMA1 (potassium calcium-activated channel subfamily M alpha 1)
- ITGA3 (integrin subunit alpha 3)
- ITGA5 (integrin subunit alpha 5)
- DDIT4 (DNA damage inducible transcript 4)
- SHB (SH2 domain containing adaptor protein B)
- ZNF292 (zinc finger protein 292)
- P4HA1 (prolyl 4-hydroxylase subunit alpha 1)
- UGCG (UDP-glucose ceramide glucosyltransferase)
- MARCHF6 (membrane associated ring-CH-type finger 6)
- VEGFA (vascular endothelial growth factor A)
- PPP1R15A (protein phosphatase 1 regulatory subunit 15A)
- DSCAM (DS cell adhesion molecule)
- ETS1 (ETS proto-oncogene 1, transcription factor)
- C1D (C1D nuclear receptor corepressor)
- HLA-C (major histocompatibility complex, class I, C)
- ESYT2 (extended synaptotagmin 2)
- APP (amyloid beta precursor protein)
- TMED9 (transmembrane p24 trafficking protein 9)
- DKK3 (dickkopf Wnt signaling pathway inhibitor 3)
- COG5 (component of oligomeric golgi complex 5)
- B2M (beta-2-microglobulin)
- RAB8B (RAB8B, member RAS oncogene family)
- RNF145 (ring finger protein 145)
- NDRG1 (N-myc downstream regulated 1)
- HIVEP2 (HIVEP zinc finger 2)
- RSRC2 (arginine and serine rich coiled-coil 2)
- BACE2 (beta-secretase 2)
- L1CAM (L1 cell adhesion molecule)
- YWHAQ (tyrosine 3-monooxygenase/tryptophan 5-monooxygenase activation protein theta)
- SLC2A3 (solute carrier family 2 member 3)
- SUCO (SUN domain containing ossification factor)
- FLNA (filamin A)
- SMTN (smoothelin)
- PLAUR (plasminogen activator, urokinase receptor)
- SRRM2 (serine/arginine repetitive matrix 2)
- COPA (coat protein complex I subunit alpha)
- GARS1 (glycyl-tRNA synthetase 1)
- RAD23B (RAD23 nucleotide excision repair protein B)
- CAVIN1 (caveolae associated protein 1)
- COL6A1 (collagen type VI alpha 1 chain)
- RNMT (RNA guanine-7 methyltransferase)
- TBC1D23 (TBC1 domain family member 23)
- FRMD6 (FERM domain containing 6)
- LUC7L2 (LUC7 like 2, pre-mRNA splicing factor)
- PLEC (plectin)
- XPO6 (exportin 6)
- TFG (trafficking from ER to golgi regulator)
- XPO1 (exportin 1)
- TPR (translocated promoter region, nuclear basket protein)
- NPM1 (nucleophosmin 1)
- MSN (moesin)
- SETD5 (SET domain containing 5)
- RPL3 (ribosomal protein L3)
- HUWE1 (HECT, UBA and WWE domain containing E3 ubiquitin protein ligase 1)
- ITPR3 (inositol 1,4,5-trisphosphate receptor type 3)
- ARHGAP35 (Rho GTPase activating protein 35)
- MAP2K1 (mitogen-activated protein kinase kinase 1)
- NFKBIA (NFKB inhibitor alpha)
- ITGB1 (integrin subunit beta 1)
- ZNF160 (zinc finger protein 160)
- KLF7 (KLF transcription factor 7)
- UBA6 (ubiquitin like modifier activating enzyme 6)
- TENT2 (terminal nucleotidyltransferase 2)
- TNIP1 (TNFAIP3 interacting protein 1)
- MATR3 (matrin 3)
- PPP1R18 (protein phosphatase 1 regulatory subunit 18)
- AHDC1 (AT-hook DNA binding motif containing 1)
- PRRC1 (proline rich coiled-coil 1)
- WDFY2 (WD repeat and FYVE domain containing 2)
- GPRC5A (G protein-coupled receptor class C group 5 member A)
- NAV2 (neuron navigator 2)
- EMP1 (epithelial membrane protein 1)
- APOL2 (apolipoprotein L2)
- CCNL1 (cyclin L1)
- SREK1 (splicing regulatory glutamic acid and lysine rich protein 1)
- ZMIZ1 (zinc finger MIZ-type containing 1)

Decreased expression (100):
IGFBP3 VIM TIMP3 SERPINE2 HSPA5 TGFBI GAPDH ZC3HAV1 FTL FN1 HSP90B1 VCL PSD3 ENO1 SEMA5A TMSB10 RPL34 DPYD TMEM158 RPL35A IL6 POTEF TPM4 TPT1 PLOD2
ACTG1 ZSWIM6 RPLP1 F3 PRSS23 KYNU ERC2 EGFR KTN1 RPS8 CANX COL1A1 RPS6 ASPH SEPTIN7 TNS3 HM13 RAD51B CALD1 CHD9 EXT1 ROBO1 ZMYND8 ASH1L NAV1
KMT2C NR3C1 INTS6 PKM ZBTB20 ATXN1 CDH13 HSP90AA1 HMGA2 IGFBP5 RPL38 GBE1 PRELID2 RPS3 RPL31 FBXO11 DNAH11 LOX PTMA BPTF ITGA2 ATRX TFPI2 TANC2 PDE4D
LRRFIP1 RPS12 PGK1 DSTN EIF1 PDIA3 VDAC1 RPS27A GNB1 PRKCA ANKRD28 GRB10 CADM1 FNDC3B RPS11 SEC24D ITGAV MXI1 SEC31A RPS14 NRP1 HDAC8 CYP1B1 AGAP1 TPM1
